G-Protein Gsα Sonic Hedgehog-Driven GSE53248 2
Mus musculus, Enrichr library RNAseq Automatic GEO Signatures Mouse

Study: GSE53248
Set type: genes differentially expressed between conditions of a GEO RNA-seq study

Up-regulated or higher (250):
2310022B05Rik, Abcb1b, Adam33, Adcy7, Adgrg1, Adgrg3, Aim2, Angpt2, Ankrd13a, Anln, Ano6, Arhgap18, Arhgap33, Arhgap45, Aspg, Asxl1, Barhl1, Basp1, Bid, Bub1b, C1qa, C1qb, C1qc, C4b, Capg,
Carhsp1, Ccdc40, Ccl6, Ccnd2, Cd109, Cd24a, Cd33, Cd86, Cdc25b, Col11a1, Col4a1, Col4a2, Col5a3, Cp, Cpsf1, Cracd, Crip2, Csf2rb, Csf2rb2, Csnk1e, Ctss, Ctxn1, D430019H16Rik, Dapk1, Dazap1,
Dbn1, Dcx, Ddit4l, Ddx39b, Dennd1c, Doc2a, Dpysl3, Ehmt2, Ephb6, Erbin, Erdr1x, Fbp1, Fkbp5, Flna, Fmnl3, Fnbp1l, Frmd4a, Gfap, Gfra1, Gfra2, Ggta1, Gli1, Gm12663, Gm14292, GM14548,
Gm16867, Gm5898, Gm7463, Gm973, Gna13, Gpr141, Gpr153, Gpsm1, Gpx3, Grn, Gsg1l, H2-T10, Havcr2, Hexb, Hjurp, Hmgb2, Hmgb3, Hmgn2, Hnrnpa1, Hnrnpab, Idh2, Ifit2, Il2rg, Insm1, Ip6k3,
Jak3, Kcnk6, Kdm1a, Kpna2, Lama5, Laptm5, Lbhd2, Ldb1, Lgmn, Lhx2, Lig1, Lims1, Lipa, Litaf, Lmnb1, Lpl, Maff, Map3k1, Map4k1, Ebf3, Marcksl1, Mcm7, Mgat5b, Midn, Milr1,
Mki67, Mlh1, Mta2, Naip6, Nav1, Ncan, Ncapd2, Ncf1, Nes, Nfib, Nnat, Nop56, Nrros, Nsg2, Olig1, Or2y7, Osmr, P3h2, Pabpc1, Pald1, Papln, Pawr, Pcna, Pdgfc, Pdgfra,
Phc1, Phf21b, Plaur, Pld1, Plek, Plppr3, Pmaip1, Ppihl, Pros1, Prr36, Psat1, Ptbp1, Ptger4, Ptma, Ptpro, Ptprs, Pycard, Pygl, Qtrt1, Rab31, Racgap1, Raver1, Rgs12, Rgs14, Rin2, Rassf4,
Rin3, Rpl10a-ps1, Rplp0, Rps18-ps6, Rps19, Rps2-ps10, Rpsa, Rrp15, Rxra, Sall3, Sbno2, Scn3a, Scn3b, Sdk1, Sema6c, Serpina3f, Serpina3h, Serpina3i, Serpina3k, Serpina3m, Serpina3n, Serpine1, Serpine2, Sfrp1, Spp1,
Sh2b2, Sh3gl3, Slc11a1, Slc17a6, Slc25a18, Slc25a24, Slc29a1, Slc2a4, Slc6a11, Slc7a5, Smtn, Sox11, Sox12, Sox4, Srebf1, Stab1, Stx1a, Stxbp6, Sufu, Tagap, Tdg, Tfap4, Tgfbr1, Tgfbr2, Timeless,
Tlr7, Tmem26, Tmpo, Tmsb4x, Tnfrsf1a, Tnfrsf1b, Tnfsf8, Topbp1, Trim28, Trp53, Trp53i11, Trp53inp1, Tshz2, Tubb5, Txnip, Ubb-ps, Ube2i, Vash2, Vat1, Ybx1, Zfas1, Zfp36l2, Zfp628, Zfta

Down-regulated or lower (250):
Gldc, Aldh3a2, Layn, Ddo, Prkag2, Sacm1l, Adamts2, Dach1, Xk, Armh4, Slc2a13, Slc35g2, Dnah11, Pigg, Slc25a41, Scrn3, Cnr1, Dipk1c, Hdhd2, Ar, Dgkh, Grm3, Fam174b, Garem2, Fn3krp,
Grk5, Slc16a7, Dennd2b, Prss16, Gucy1a1, Ddah1, Epha4, Osr1, Dennd10, Slc26a11, Hopx, Top1mt, Gm3096, Kcnd3, Rps6ka5, Cntnap5b, Tmem151b, Pcmtd1, Trhde, Syt12, Sprn, Pisd-ps2, Rnf6, 4930523C07Rik, Plcb3,
Fam81a, Rragd, Gm14322, Ryr3, Mreg, Ctnna3, Gsto2, Chrnb2, Tmem181a, Klhdc1, Ttc9, Mpp7, Adcy8, Cep126, Dnah6, Adprhl1, Ppargc1b, Cxcl15, Tmem143, Rem2, Exoc6, Prom1, Nphs2, Gorasp1, Amigo1,
Synj2bp, Bdnf, Zfp712, Fbxl21, Cntn4, Gchfr, Fstl4, Acvr1c, Slc25a19, Ttc14, Trpc5, Hdac8, AU041133, Sgpp2, Gal3st3, Nr4a3, Slc13a4, Fgf11, Gpr68, Ca7, Masp1, Gskip, Gm3500, Medag, Fhip1a,
Tmem181c-ps, Nt5c1a, Ccdc69, Asgr1, Chmp1b2, Tmeff2, Apeh, Sebox, Tmem141, Slc16a5, Adarb2, Lhx5, Slitrk2, En2, Ostn, Chil5, C1galt1c1, Slc36a1, Mcam, Slc13a5, Serpind1, Opalin, Cabp2, Ubxn2a, Adra1d,
Lnx2, Tnn, Arhgef19, Ankrd29, Cyp26b1, Clpb, Cdadc1, Thbd, Myo5c, Igfbp6, Arl5a, Eps8l2, Slc4a1, Pcdhga3, Kctd12, Tmem64, Tmem109, Fam185a, 3110082J24Rik, Dynlt1c, Grik1, Plcd3, Emb, Lrp1b, Slc35f3,
Pura, AI593442, Pax3, Tmem181b-ps, Anxa6, Trmt2b, Ugt8a, Fjx1, Tll2, Nxt2, Eepd1, Itgb7, Pim2, Lactb2, Nwd2, Fam135b, Agbl2, Zfp280b, Kcnma1, Ranbp6, Lrrk2, Cdyl2, Snx16, Gkn3, Pigs,
Cyp4f13, Gm12245, Pgm2l1, Lamb1, Ano3, Meltf, Eomes, Adra2b, Ctxnd1, Dnase1l2, Gm4204, Mfge8, Muc15, Inpp4b, Trpv2, Olfml2a, Crabp2, Nrg1, Slc22a6, Atrnl1, Pcdhb14, Prkg1, Egr4, Foxc2, Ccn4,
Prss53, Mmut, Acad11, Pcdh20, Pcdhga11, Sorcs3, Ttpa, Naaladl2, Mrgprf, Unc13d, B230217C12Rik, H2-T13, Creg1, Corin, Zic3, Extl2, Col23a1, Ppt2, Tmtc4, Thrsp, Luzp2, Ublcp1, Vav3, Cdk17, Myo15a,
Gucy1a2, Rspo3, Nr3c1, Tmem190, Lats2, Grik3, Gm28635, Pip5k1b, Rcan3, Synj2, Spata2l, Hmcn1, Pappa, Grm2, Tm6sf1, Aph1b, Cisd3, Nkrf, Plcxd3, Sypl2, Ptpn4, Pex10, Cntn6, Herc3, Cdh1
